Organism: Homo sapiens
Source: Harmonizome dataset Carcinogenome Chemical Perturbation Carcinogenicity Signatures
Set type: small molecule perturbation
Association: gene-small molecule perturbation associations by differential expression of gene following small molecule perturbation
Measurement: gene expression by L1000 assay

Increased expression (20):
TIAM1, TXNL4B, IL7, LTBP1, R3HCC1L, CASP1, BIRC3, SLC30A1, MED17, CRKL, PRR5, ANKRD49, SDHAF3, QSER1, RWDD3, PTPRZ1, TCF20, BCL2L14, TAF12, GTF2F2

Decreased expression (33):
- ANXA3 (annexin A3)
- CTSL (cathepsin L)
- ATP6V1D (ATPase H+ transporting V1 subunit D)
- VIM (vimentin)
- CCNB2 (cyclin B2)
- IGFBP7 (insulin like growth factor binding protein 7)
- GNAS (GNAS complex locus)
- LDHB (lactate dehydrogenase B)
- EIF2B2 (eukaryotic translation initiation factor 2B subunit beta)
- NELFCD (negative elongation factor complex member C/D)
- VTI1B (vesicle transport through interaction with t-SNAREs 1B)
- ATP5F1E (ATP synthase F1 subunit epsilon)
- FN1 (fibronectin 1)
- CALM2 (calmodulin 2)
- SLC25A3 (solute carrier family 25 member 3)
- AHSA1 (activator of HSP90 ATPase activity 1)
- RPN2 (ribophorin II)
- SNUPN (snurportin 1)
- CD24 (CD24 molecule)
- HLA-A (major histocompatibility complex, class I, A)
- GNG5 (G protein subunit gamma 5)
- COPS5 (COP9 signalosome subunit 5)
- TIMM9 (translocase of inner mitochondrial membrane 9)
- PGAP6 (post-GPI attachment to proteins 6)
- LAMA5 (laminin subunit alpha 5)
- PLA2G2D (phospholipase A2 group IID)
- SMARCA1 (SNF2 related chromatin remodeling ATPase 1)
- FGD1 (FYVE, RhoGEF and PH domain containing 1)
- ATP6V1H (ATPase H+ transporting V1 subunit H)
- BBOF1 (basal body orientation factor 1)
- RTRAF (RNA transcription, translation and transport factor)
- XPA (XPA, DNA damage recognition and repair factor)
- SDR39U1 (short chain dehydrogenase/reductase family 39U member 1)

Gene set: CRCGN015_MCF10A_48H:I03
benzyl-alcohol 11.11 um perturbation at 48 h in MCF10A (Carcinogenome)
